Screen: Cell-essential genes in IGR-39
Species: Homo sapiens
Database: BioGRID ORCS
Description: To identify gene hits at an FDR < 0.05, ORCS estimated FDRs for the CERES Avana dataset using customized gold-standard positive and negative sets of genes. The custom positive set included genes essential in at least 90% of cell lines in both the CERES Avana dataset (PMID:29083409) and the 10 lines included in Bertomeu et al. (PMID:29038160). The custom negative set included genes essential in zero cell lines from one of the two datasets and in <=10% of the other dataset.
Cells: IGR-39 (Melanoma Cell Line)
Setup: Timecourse, 21 Days
Phenotype: cell proliferation
Library: Avana (CRISPRn, knockout, Cas9)
Format: Pool, negative selection
Genes scored: 17670
Analysis: CERES
Hit criterion: Score.2 (FDR) < 0.05
Study: Meyers RM (2017), PMID 29083409

Hits (1681):
RAN, POLR2L, PSMB3, SNRNP200, SNRPD1, PSMD7, PSMA6, RUVBL1, KPNB1, SS18L2, SARS1, CCT3, RPL37, TXNL4A, PSMA3, DTYMK, ESPL1, PAFAH1B1, SBDS, CDC45, CDC16, RPL23, SNRPF, PSMD14, POLR1C,
WDR43, RRM2, DPAGT1, EIF2S1, COPB1, YRDC, FAU, DYNLRB1, KIF11, RACK1, RNGTT, BUB3, POLR3A, PSMA1, DBR1, EEF2, SMU1, ANKLE2, MMS22L, RPS6, RPL4, RPS20, HAUS1, PSMB4, RRM1,
DDB1, VPS25, SRSF2, RPS11, SNRPB, NEDD1, DHX37, RPL12, SF3B3, LSM2, CDC123, PUF60, PRPF8, SNRPA1, NIP7, WEE1, POLR2A, AIRIM, UTP4, RPL11, PHF5A, POLR2B, GINS2, RPL10A, CDC27,
PSMB5, RPLP0, FARSB, WDR82, CDK7, CDCA8, CDK1, RBM8A, POLR2I, POLR2E, RNPC3, ATP6V1B2, TRMT112, SRSF7, RPL9, TCP1, SNRPE, PRELID1, CCT4, CDC20, SNRPD2, RPL24, SFPQ, GPN1, YARS1,
POLR2J, NCBP2, DDX49, SF3B5, TIMELESS, ARL2, DNAJC17, RUVBL2, RPS29, MED30, CHEK1, UTP15, CRCP, SYS1, PSMD4, DONSON, EIF3A, RPS13, CHAF1B, MYC, NCAPG, SF1, TOP2A, POLR3K, ATP2A2,
PRPF19, RPS9, SF3B4, HSPA9, POLE, LRR1, GGPS1, ANAPC4, ETF1, PSMB6, TBC1D3C, SF3A1, EIF4A1, HNRNPK, CKAP5, ORC6, INTS11, MTOR, RPS3, FERMT2, PLK1, POLE2, RPL27, MCM2, KIF18A,
RFC3, MASTL, RPS15A, CDCA5, RBM25, CHMP6, PPWD1, PSMA2, MTBP, PCNA, CLNS1A, GUK1, SRSF3, HAUS5, PRPF38A, LTO1, POLR3B, MED8, ALDOA, DTL, NARS1, COPB2, TBCB, TAF1C, INTS3,
CRKL, SEH1L, TSR1, POLR2C, DCTN5, RPAIN, EIF4A3, SNRNP25, COPS6, RSL24D1, PFDN2, ATP6V1F, ARMC7, ACTR1A, RPS17, ZPR1, BYSL, EIF3E, TUBGCP2, MCM7, NOL10, AARS1, SF3B1, ATP6V0C, SUPT6H,
RACGAP1, UBL5, GTPBP4, XPO1, RPLP2, MED11, POP5, RPS16, NUP43, SPC24, PPP1R12A, PDCD2, PPP2R1A, BIRC5, TRAPPC1, RABGGTB, SLC39A7, LUC7L3, RPL19, NACA, NUP93, HEATR1, KARS1, CDC23, PSMD13,
RCC1, MVK, USP5, PSMA5, POLR3H, EIF3I, THOC1, LONP1, DHDDS, SRBD1, EXOSC8, MARS1, GPN2, RPS28, RPL8, DHX33, UBTF, WDR75, SOD1, DDX55, LSM8, RPS12, DUT, RBM22, HYOU1,
ALG11, RPA2, KRR1, TBCC, EIF3G, ERH, SDE2, RPL14, U2AF2, POLD3, RPL32, EIF1AD, RPAP1, TUT1, HSPE1, RFC2, DYNC1I2, CLTC, ZMAT2, PELP1, CDC7, RPL18, NHLRC2, EIF5, VCP,
PDRG1, RAE1, PDCD11, MDN1, LYRM4, PSMD6, CTCF, TUBB, ANAPC11, SNU13, NUP205, DNM2, NUP85, DYNC1H1, HAUS6, NUS1, UTP20, SEC61A1, RNMT, CPSF1, NUDT21, COPA, FBL, CWC22, CCT2,
MAK16, PSMA7, DAD1, NEDD8, UBE2M, TONSL, SNAPC1, RPS8, IARS2, TRAPPC3, RPP21, CDC5L, ZNHIT2, DCTN6, PRC1, TRNT1, IMP4, NIFK, CDC42, CFAP298, SRSF11, ATP6V0B, ACTR2, GEMIN5, PFDN6,
RPL7, ACTL6A, RPL17, NUTF2, SRP14, RPS14, GSPT1, EIF3B, TUBA1C, RPS3A, XRCC6, BUB1B, PSMC6, XAB2, PSMC3, CIAO3, PRIM1, WDR74, BUD31, CPSF4, H3C15, LSM7, THAP1, SNRPC, RPL3,
SEPHS2, SEC13, TRIAP1, CCNA2, GINS1, HSPA5, RPS18, HDAC3, TARS1, PRPF31, AFG2B, EIF3M, DHX8, PRPF38B, COPG1, CENPN, POLR2D, BRF2, PSMB2, TAF6, NOL6, EIF3CL, CAPZB, TRAPPC8, PCBP1,
ANAPC2, DDX56, DHX15, CENPW, EIF2B3, NELFB, TANGO6, NDC80, PTK2, DCTN2, PKMYT1, ATP6V1A, NUF2, SBNO1, SART3, BUD23, GPN3, CDT1, RPS19, RPA1, PMPCB, NAA50, INTS9, PSMA4, NOC4L,
MAT2A, EPRS1, CHMP2A, RPS24, USP36, SNW1, GINS3, WBP11, RMP64, RPS25, NOP2, FCF1, CARS1, THOC7, TBC1D3H, SAP30BP, PSMG4, SLC7A6OS, GRPEL1, ARIH1, PSMD3, NUP133, PFDN1, CENATAC, NOB1,
RPS27A, NDE1, SNRNP27, SAE1, GTF2B, QARS1, POLR2K, WDR18, SUPT5H, TXN, SAP18, SSU72, EIF2B2, NOC3L, RABGGTA, RPL6, NSF, PPP1R2, ISCU, IMP3, NOP9, RPL36, PPP1R10, OSGEP, PSMD1,
SENP6, RPL31, EP400, RPL13, SGO1, URB1, ECD, NVL, UBR4, MLST8, SRSF10, RPL7A, MCM5, RPL27A, UBC, TRAPPC4, SRSF1, GAPDH, VARS1, TNPO3, RPN1, EXOSC6, WARS1, PWP2, PGD,
CSNK2B, SON, EIF3D, INCENP, YKT6, XRN2, DMAP1, COPS8, RPL5, SMC2, UBE2N, DDX41, SNAPC5, ZCRB1, NUP160, SNRPG, RPL37A, SPOUT1, RPP40, ZNF207, ALG14, RPL35, CIAO2B, IPO9, RPL23A,
NUP98, PABPN1, ITGAV, RPS23, TBL1XR1, AHCTF1, NAA15, TTC27, EBNA1BP2, TICRR, SRP54, PSMB1, ABCE1, RPL18A, PSMC5, CENPK, POLR2G, SF3A3, NCAPD3, DDX54, SASS6, CDK9, NLE1, TYMS, GTF3A,
NOP14, EFTUD2, WDR55, GARS1, POLD1, HNRNPC, RAD21, INTS4, ELP5, RRP12, TUBGCP4, ST20-MTHFS, WNK1, SF3B2, U2AF1, MSTO1, SMG1, NCBP1, CIAO1, SPC25, MAD2L2, PSMD2, PPIL4, NXF1, ANAPC5,
NOL9, UTP3, MED17, PRPF6, EXOSC10, MCM6, GINS4, RPS5, CCNH, CEP192, CHD4, HSPE1-MOB4, ARCN1, RFC5, POLR2H, RRN3, BCAR1, PAM16, CNIH4, PRMT5, DDX10, HINFP, CSE1L, NAPA, SNRNP35,
CTDP1, IARS1, EXOSC4, ANAPC1, RPL15, PRMT1, CHAF1A, POLR1A, ATP6V1G1, MED6, PAXBP1, TLN1, NMD3, EWSR1, PHB1, DDX23, PPP2CA, MED22, BANF1, YJU2, IPO13, COPS3, PSMD11, NOP16, TOMM22,
PABPC1, PAK1IP1, HAUS4, HARS1, RBM48, RPS15, KIF23, EIF3F, RPA3, ZMAT5, TBCA, METTL16, LETM1, SNAPC3, HAUS3, CCT8, RPL38, MIS18A, CDK6, ISY1, NOP56, NFS1, PMF1, ANAPC15, BRIX1,
U2SURP, ACTR8, HMGCS1, PKM, RPP30, COG3, AURKB, ALG2, PLK4, PCBP2, ECT2, CMTR1, RPS2, GTF2A2, LSG1, SUPT16H, KANSL2, COPS5, MYBBP1A, FBXO5, WDR3, BOP1, SMC3, SEM1, TERF2,
ARGLU1, CDC6, RNF4, IK, INTS7, DCTN3, NCAPG2, DDX20, RAC1, RSL1D1, MIS18BP1, MCM3, TINF2, RPAP2, CPSF2, SMC4, TBCD, ELOB, SNAPC2, WDR7, TPR, SRF, CNOT3, EIF3H, MCM4,
BMS1, ABCF1, SPCS3, UQCRH, CACTIN, NPLOC4, WDR5, TAF5, BRD4, HSPD1, CEP131, CCT6A, GPS1, SNUPN, PCF11, PSMB7, PCID2, FNTB, RICTOR, RBBP8, WDR46, SCFD1, INTS5, PFN1, INTS6,
POLR1B, CLP1, ANAPC13, AKIRIN2, MVD, ARPC4, YBX1, TRRAP, MTREX, GNL2, VIRMA, NUP153, PRPF40A, PPP1R7, SF3A2, RBM17, MED26, TUBGCP3, HNRNPL, PMPCA, EIF4E, AFG2A, CIAPIN1, RRS1, SLU7,
BORA, PPA1, HNRNPU, PSMD12, TACC3, RBM39, EEF2KMT, NAT10, PFDN5, INTS1, CMPK1, THOC3, ILF3, KIN, ELAC2, RPLP1, TRAPPC11, KRI1, TIMM10, TOP3A, EIF2B4, PPP1R11, NFYB, MFAP1, TOPBP1,
DYNC1LI2, FOXD4, GTF2E1, RPTOR, CDC37, CENPE, POLR3F, TUBA1B, DDX24, AQR, WDHD1, IPO7, ARPC3, NAE1, DDX51, LSM6, MPHOSPH10, FMC1-LUC7L2, NUDC, EEF1A1, RBM28, UBA2, PPRC1, NUP107, DDX59,
DARS1, RPAP3, WDR12, RPL26, POLR1F, WDR77, STRAP, VPS28, GMPPB, TSPYL5, KIF2C, ROMO1, CCND1, PSMC1, RBM19, TMED7, NPAT, KAT8, RGPD6, LMNA, DNAJC8, SPDL1, NUP88, AFG3L2, RCL1,
RANGAP1, MARS2, UTP18, ZNF559, COP1, KANSL3, SEPSECS, RPS7, DDX11, UBIAD1, CCDC59, H2BC11, CCT5, GBF1, RPN2, ACTR10, NHP2, PRPF3, KCMF1, RBMXL1, USPL1, URI1, NDOR1, NCKAP1, PPAN,
BRF1, SUGT1, VPS13D, TAMM41, RRP7A, CPSF3, CHCHD4, SKA3, PTPMT1, RIOK1, EIF6, NFRKB, VHL, XRCC3, EFL1, SHQ1, MED18, MNAT1, RBM14, PRELID3B, ILF2, PGAM1, PSMG3, SPCS2, CPSF6,
UFM1, DPH3, BRAF, AK6, ZNF830, NSMCE1, ORC1, RBBP5, CCNB1, PTPN23, SNIP1, TAF8, WDR24, PSTK, MCM3AP, EIF2B5, PRPF4, AGAP6, CRNKL1, LSM3, KTI12, STX5, FAM86B1, ELP6, DDX47,
ALG1, RPL34, BUB1, TMEM258, NCAPH2, COG2, UFD1, CHERP, GPX4, ZC3H8, DDX6, NELFA, PDPK1, DDX18, POLR1H, AURKA, TTK, H2BC13, PDAP1, EXOSC2, PLRG1, RPL7L1, FAM25G, TBCE, SRFBP1,
MAD2L1, NOP58, ELP3, SACM1L, H3C13, NOP10, DHFR, TPX2, WWTR1, EXOSC5, DDX42, PES1, PPP1R8, TLK2, VPS41, SRSF6, SNRNP70, UPF2, NUP155, GTF3C6, PAF1, RFT1, GTF2A1, GAK, NFYC,
SNF8, POLR3E, SNRPD3, PI4KA, POLA2, CUL1, LRRC37A3, UTP25, TUBGCP5, UBE2I, THOC5, TMA16, UNC50, NRF1, RPF2, DDOST, PELO, GTF2H4, ATR, UPF1, LTV1, NOM1, PRKRA, TAF7, SMNDC1,
DHX36, EPN3, CCNF, HAMP, PLA2G10, MRTO4, SFSWAP, IPO11, UBE2S, ATP6V1E1, CHMP5, HNRNPH1, TBL3, CHMP4B, NDC1, UBE2D3, COPS4, BRK1, SYMPK, SRP19, EXOSC7, EIF4G1, SEC61G, DPY19L2, RPL17-C18orf32,
FGF10, POP1, SRP72, NAF1, UBE2L3, CWF19L2, PPARGC1B, PHAX, ESS2, NUP62, SYF2, NOL11, GOLGA6A, TTI1, MED4, C19orf53, DYNC1LI1, JAZF1, KIF18B, TRAIP, ZSCAN20, PXN, MED28, VEZT, TIPIN,
LARS1, BCLAF1, WDR70, STX18, XRCC5, RHOA, IFITM3, H2BC6, SSRP1, NSMCE3, URB2, EIF2B1, TOMM20, BANP, RIOK2, GNL3, POLD2, CDC73, NUP54, VMA22, TICAM2, TSEN54, MZT1, MIOS, NOL7,
UBA3, PSMC2, TRAPPC5, RPP14, ANLN, EEF1G, SMN2, CDK11A, DHPS, USP7, ELP1, NSA2, NRDE2, TEAD1, METTL14, PSMD8, TRMT5, DNAAF10, TARDBP, TOMM40, RBAK-RBAKDN, CSTF3, LCE1C, DNTTIP2, LSM5,
RIC1, SMG6, RAD51, MOG, NCAPH, PNN, MKNK1, PHB2, SNAPC4, TSSK3, POLR3C, EIF1, TTC1, YARS2, MEPCE, RNPS1, LARP1, NUBP1, CCAR1, DLG1, XPO5, COPS2, TIPARP, SNRNP48, UTP23,
TAF1B, ABHD11, DDX27, TIMM44, TXNRD1, POLR2F, SF3B6, STIL, KDSR, CEBPZ, PPP6C, ALYREF, SMC6, EXOSC3, UTP11, RRP1, DNM1L, CCNK, ESF1, ELMO2, RPSA, EIF4B, PPIA, CDIPT, OR4F4,
MST1, HMGN2, GTF2H1, VPS4A, PSME1, CUL2, SUMO2, DIS3, KIF20A, OR1J1, ZNF236, GAR1, RNF8, ZFC3H1, LSM11, EIF4G2, SMARCB1, TPI1, GEMIN6, ARFRP1, NASP, SETD1A, SRP9, CCDC86, NRBP1,
NCAPD2, CDC40, CHCHD1, SOCS3, MOCS3, ZNG1B, YAE1, WDR25, KRABD5, FARSA, HIRA, NOP53, SLC35B1, RBM42, TAF10, SRRM1, TUBA1A, VPS51, HMGCR, YY1, PPM1E, SKP2, PPIE, RBM33, SUPV3L1,
SLC25A3, TUBB8, ZFP69B, RAD51D, YEATS4, ACTR6, CSTF1, HLA-C, UBAP1, PWP1, DENR, PGS1, GEMIN4, RTTN, CTR9, BDP1, TRA2B, ZFP90, POLR3D, RAD51C, DNAJA3, ADSL, RRP9, SURF6, RPL28,
OR5K2, EXOSC1, RRP15, PYM1, NUP35, TRPV3, ZNF217, CDK2, MMS19, COPE, URM1, RPS27, FNBP4, CCT7, TTI2, ATF4, MYCBP, HNRNPCL1, POTEG, DCTN4, TMEM240, GTF2F2, HNRNPM, PREB, CRLS1,
COPZ1, SDHD, TMED8, KANSL1, KLC2, METTL3, THAP11, ACTR3, RPL30, RPS21, SRRM2, GGTLC2, RNF14, LSM4, UBA5, HSCB, REV3L, DBF4, BNIP1, TSG101, TAF2, MED20, CENPT, MRPL27, TRIT1,
POLR1E, CHORDC1, CA7, NBPF3, COG1, MFN2, EIF5A, RPE, TP53RK, WTAP, IFT70A, NDUFS5, ATP1A1, HYPK, CLSPN, PPP1CA, TUBG1, VMP1, PDCD6, H2BC4, NAA25, ILK, DHX16, ELOVL1, STT3B,
RTCB, HGS, AHCY, FTSJ3, PDCL, TUBGCP6, UBE2C, GTF3C2, STRN, PTPN1, DSN1, HNRNPR, ZBTB17, TSEN2, RBBP6, RTF2, MED21, TGS1, TTC4, DCDC2B, PIK3C3, PEF1, SMG5, ZBTB11, XYLT2,
NKAPD1, COG4, GGNBP2, CTDNEP1, NUDT4, XRN1, AKIRIN1, COASY, ANKRD11, HAUS8, ATP5F1B, INS, MKRN1, NUP214, RAD9A, ZNHIT3, DHX9, ABT1, COL11A2, NUCLEOLIN, CTPS1, SMC5, CDK4, SUPT4H1, SEC63,
DDX19A, GRWD1, ARPC2, TSFM, TXNL4B, THG1L, EXOC4, POC1A, CBLL1, COX7C, VRK1, MCRS1, PPP1CB, DIMT1, CCDC174, NUMA1, KRTAP5-7, PRAMEF6, OSTC, BICDL2, LSM10, AQP7, METTL1, OR2T3, WSCD2,
MED7, CNOT9, SART1, INO80, TIMM13, GOSR2, 729574, RPL41, H2BC14, SPRTN, RPF1, HCRTR1, ANKRD20A2P, THAP12, EMC3, TAF1D, INO80B, METAP2, PTPA, FEN1, CRIPTO, DDX21, TELO2, MRPS21, MIS12,
EMC1, CHLSN, NDUFAB1, HECTD1, TFIP11, CSNK1A1, ERCC2, GTF2H2C, NOPCHAP1, EXOSC9, TUBE1, TPP2, ATP5MF, ERCC3, UBA52, BARD1, RFC4, BRCA1, AGAP5, SMARCE1, GFER, ZNHIT6, MCMBP, CNN2, SLC25A10,
LEMD2, GTSE1, STK40, RANBP2, ENO1, MANF, FOXK1, SPDYE2, EAF1, DNAJC9, MRPL12, AAAS, GTF2E2, GCN1, RAD54L, SOD2, SUDS3, ZNF254, GJA3, SLBP, DNM1, KRTAP4-2, POP7, ABCG1, CSDE1,
CTNNBL1, KATNB1, EXOC2, MRPS23, NBEAL1, DHODH, BCL2L1, SRP68, CLTB, RHOQ, UBALD1, ADAT2, IQCC, ATP6V1C1, ZCCHC9, SAP130, TAF1A, BLTP2, ELAVL1, ASNS, NAGLU, TPT1, EXOC8, RAD17, VPS54,
PRDM10, MRPL21, ITGB5, EXOC5, ACSL3, CBLN1, FAAP20, RFC1, MGAT1, DDX19B, NFKBIE, NAA20, PDCD7, FOXM1, RHEB, DET1, DNAJC11, NOL12, NUP58, VPS52, THOC6, DUSP4, NOTCH2NLA, H2AC20, FLII,
TERF1, ADPRS, COG8, CEP85, ING3, PYROXD1, ZFR, HSD17B12, MAPKAP1, EMC7, EEF1B2, INTS2, SYT1, LARP4, FZR1, GNB1L, PDZK1IP1, NDUFAF8, CHTF8, ISCA2, EEFSEC, RRAD, BMPR1A, CNOT1, FBXO42,
CINP, FIP1L1, KRT10, STN1, ANAPC10, FGFR1OP2, TFRC, SKP1, CCP110, POT1, GMPS, NSUN4, ZNF593, OR1D2, POU5F1B, DCTN1, BBLN, ATP6V0D1, MRPL33, F2R, IPO5, ZNF492, SKA1, OR1E2, XRCC2,
STAT5A, PSMC4, ARMH1, CCNL2, NOLC1, EDC4, UXS1, FXN, PPIL2, SAMD4B, HPCA, SIN3A, REV1, PI4KB, NUDCD3, HSD11B2, DLG5, HNRNPA2B1, DYNLL1, NUBP2, GLE1, DERL2, SDC1, AAMP, GALP,
ALG1L1P, ZNF676, GTF2H3, TMEM82, VCL, EXOC3, GSDMA, CENPS, CYFIP1, EGLN1, ZC3H18, MRPL45, HMGB1, SRRT, STK11, C3orf38, RTF1, DPM2, OR2A1, ATL2, TRNP1, RPL29, TOE1, C17orf58, ARGFX,
MRPL10, PNO1, ZNG1C, FUCA1, RNF123, SRPRB, MED31, NOC2L, UBE2J2, IFITM2, ATXN7L3, ZFP69, FOXL2, PCED1B, MSL1, EXOC3L1, LRRC37B, DDN, YPEL5, BAP1, VMA12, H3-3A, OR4F21, STIMATE-MUSTN1, NELFE,
DPPA2, KAT5, DPPA5, RAC3, NPIPA1, BRAT1, KLHL11, TUBA4A, NOS1AP, CENPS-CORT, RINT1, CCDC28B, EXOC7, CHMP7, LAMTOR2, ZNF407, NPEPPS, USP8, PNKP, RHOF, UBXN4, TBP, CCDC102A, HASPIN, TVP23C,
SP2, YTHDF2, ST20, PRAMEF12, RMI1, TIMM9, ATRIP, MYO1H, ANKRD36, MYADM, RPL36AL, CACNB3, H2AC4, TNFRSF12A, SLC25A26, RPS19BP1, ZBTB35, RSRC2, KIAA1143, GOLGA6L1, HES3, DEK, EIF5B, NAPG, NSL1,
CEP43, OPA1, FAM229A, ORC4, SYT15, CIZ1, ATP6V1D, H2AC13, ZNF382, USP24, AGO1, FSAF1, GSTT2B, CTU2, CENPC, SINHCAF, IYD, COA7, RBBP4, PRRC2A, CDAN1, ACTR1B, MOB3C, OR7D4, ACD,
RTRAF, ARRB1, KPNA6, ISG20L2, FRG2, C1orf159, MTRNR2L8, SRCAP, C19orf25, BUD13, RARS1, FDXR, DOLK, MRPL43, PPHLN1, MT2A, ATP5F1D, UFL1, TFPT, BAZ1B, HJURP, PNPT1, NUDCD2, FPGT-TNNI3K, VDAC1,
CXXC1, STARD7, LIN52, C8orf33, RIC8A, MZT2A
